Genes Up-Regulated In HD Grade 3 Markers In Human Cerebellum (HG-U133B) GSE3790
Homo sapiens, Enrichr library HDSigDB Human 2021

Study: GSE3790
Set type: gene signatures collected for Huntington's disease research
Resource: https://www.hdinhd.org/

Genes (60):
- ANAPC16 (anaphase promoting complex subunit 16)
- ANKRD37 (ankyrin repeat domain 37)
- ARGLU1 (arginine and glutamate rich 1)
- ASXL1 (ASXL transcriptional regulator 1)
- BBIP1 (BBSome interacting protein 1)
- BBX (BBX high mobility group box domain containing)
- BOC (BOC cell adhesion associated, oncogene regulated)
- C1QC (complement C1q C chain)
- CABP7 (calcium binding protein 7)
- CDC42BPA (CDC42 binding protein kinase alpha)
- CERT1 (ceramide transporter 1)
- CP (ceruloplasmin)
- CRB1 (crumbs cell polarity complex component 1)
- CREBRF (CREB3 regulatory factor)
- CYP39A1 (cytochrome P450 family 39 subfamily A member 1)
- EBF1 (EBF transcription factor 1)
- FIGNL1 (fidgetin like 1)
- FNBP4 (formin binding protein 4)
- GTF3A (general transcription factor IIIA)
- HS3ST4 (heparan sulfate-glucosamine 3-sulfotransferase 4)
- IFIT3 (interferon induced protein with tetratricopeptide repeats 3)
- INO80D (INO80 complex subunit D)
- IP6K2 (inositol hexakisphosphate kinase 2)
- KLHL5 (kelch like family member 5)
- LCN8 (lipocalin 8)
- MORF4L2 (mortality factor 4 like 2)
- PALM2AKAP2 (PALM2 and AKAP2 fusion)
- PAPLN (papilin, proteoglycan like sulfated glycoprotein)
- PDGFA (platelet derived growth factor subunit A)
- PERP (p53 apoptosis effector related to PMP22)
- PGGT1B (protein geranylgeranyltransferase type I subunit beta)
- PITPNC1 (phosphatidylinositol transfer protein cytoplasmic 1)
- PNPLA7 (patatin like domain 7, lysophospholipase)
- PNRC2 (proline rich nuclear receptor coactivator 2)
- PPP1R1B (protein phosphatase 1 regulatory inhibitor subunit 1B)
- PPP4R2 (protein phosphatase 4 regulatory subunit 2)
- PROX1 (prospero homeobox 1)
- RAB8B (RAB8B, member RAS oncogene family)
- RASD1 (ras related dexamethasone induced 1)
- RC3H1 (ring finger and CCCH-type domains 1)
- RNF144B (ring finger protein 144B)
- RNPC3 (RNA binding region (RNP1, RRM) containing 3)
- RORA (RAR related orphan receptor A)
- SFMBT2 (Scm like with four mbt domains 2)
- SHISA6 (shisa family member 6)
- SMAD5 (SMAD family member 5)
- SNHG5 (small nucleolar RNA host gene 5)
- SNHG8 (small nucleolar RNA host gene 8)
- SOCS3 (suppressor of cytokine signaling 3)
- SVIP (small VCP interacting protein)
- SYTL4 (synaptotagmin like 4)
- TTC32 (tetratricopeptide repeat domain 32)
- TULP4 (TUB like protein 4)
- UBE2H (ubiquitin conjugating enzyme E2 H)
- UFM1 (ubiquitin fold modifier 1)
- UHMK1 (U2AF homology motif kinase 1)
- WDR26 (WD repeat domain 26)
- WDSUB1 (WD repeat, sterile alpha motif and U-box domain containing 1)
- ZFAS1 (ZNFX1 antisense RNA 1)
- ZNF182 (zinc finger protein 182)
